Organism: Homo sapiens
Source: Harmonizome dataset Carcinogenome Chemical Perturbation Carcinogenicity Signatures
Set type: small molecule perturbation
Association: gene-small molecule perturbation associations by differential expression of gene following small molecule perturbation
Measurement: gene expression by L1000 assay

Increased expression (22):
- MAP7 (microtubule associated protein 7)
- AMDHD2 (amidohydrolase domain containing 2)
- CXCL2 (C-X-C motif chemokine ligand 2)
- PPARG (peroxisome proliferator activated receptor gamma)
- CHMP6 (charged multivesicular body protein 6)
- ADRB2 (adrenoceptor beta 2)
- HOXA10 (homeobox A10)
- MLLT11 (MLLT11 transcription factor 7 cofactor)
- RPP38 (ribonuclease P/MRP subunit p38)
- GSTZ1 (glutathione S-transferase zeta 1)
- CSK (C-terminal Src kinase)
- TIAM1 (TIAM Rac1 associated GEF 1)
- SPTAN1 (spectrin alpha, non-erythrocytic 1)
- SFTPB (surfactant protein B)
- KIF14 (kinesin family member 14)
- ZBTB18 (zinc finger and BTB domain containing 18)
- NFATC4 (nuclear factor of activated T cells 4)
- SHB (SH2 domain containing adaptor protein B)
- INPP4B (inositol polyphosphate-4-phosphatase type II B)
- MOK (MOK protein kinase)
- DDX10 (DEAD-box helicase 10)
- PSMB8 (proteasome 20S subunit beta 8)

Decreased expression (20):
ABL1, ZMIZ1, DNAJA3, SLC7A5, IARS2, FGFR4, MAP4K4, REEP5, MTA1, BPHL, UGDH, PPP2R5E, CDKN1B, SPAG4, LDHD, ITFG1, CLDND1, VAT1, NVL, CDC25B

Gene list: CRCGN014_HEPG2_3H:K18
fenthion 21.56 um perturbation at 3 h in HEPG2 (Carcinogenome)
